BRD-K12867552_-666_HEPG2_6.0_h_10.0_um
Homo sapiens, Harmonizome dataset LINCS L1000 CMAP Signatures of Differentially Expressed Genes for Small Molecules

Set type: small molecule perturbation
Association: gene-small molecule associations by differential expression of gene following small molecule perturbation
Measurement: gene expression by L1000 assay

Increased expression (117):
TXNIP, YPEL5, TKTL1, APBB2, STXBP1, ADAM10, CYTH1, TUSC3, NR4A1, PLAT, BST2, H1-2, ACOT7, PTPN1, CALM1, AAMDC, SCGB2A2, GNAI2, TSPYL5, STAT1, SYT1, PNP, HECA, SLC9A6, GSN,
INHBA, PFKM, DNAJC6, HPGD, TBPL1, MAGEB2, VAMP1, NOSIP, RTN3, GLA, CD9, EFHD1, CORO1A, ACAD8, TUBA4A, IFI6, RPS6KA2, UBE2A, LRCH4, CITED2, NPC1, DNAJB1, GCA, BNIP3L, TBX3,
ENDOD1, SLC24A3, HERPUD1, TACSTD2, TFF3, PLA2G15, LGMN, SRGN, PBXIP1, TUFT1, TNFSF10, SLC39A6, HSPA2, LDHB, HIBCH, ALDOC, CD47, TRAK2, RGS4, SCPEP1, COTL1, IDI1, TST, GLRX, NEFH,
CCND3, LEPROTL1, SMYD3, CXCL5, QSOX1, PPARD, BACE2, ISG15, ICAM1, TAX1BP1, CXCL13, ALOX5AP, SMPD1, FOXO4, RER1, SLC1A1, WDR47, 1060P11.3, FUCA1, CPB1, HSPA1A, RIOK3, PTPRE, LACTB2, ATG2A,
IFI27, CYB5R1, NLRP2, CCDC92, TM7SF2, CD55, MT1X, KCTD5, CSRP1, GRN, RECK, TLE4, FZD2, COG5, TEX2, DUSP6, TMEM158

Decreased expression (104):
ABCC3 ADORA2B AK4 AKR1B10 AKR1C1 AKR1C2 AKR1C3 ALDH1A1 ALDH3A1 APOA1 ARHGDIA AUTS2 C6orf62 CA12 CBFB CCNA2 CD24 CFLAR CLIC4 CYP4B1 DKK1 DPT ECPAS EIF1AY EIF5A
ENPP2 EPCAM ERBB3 EREG F5 FGFR3 FOSL1 GABPB1 GAS2 GASK1B GBP1 GLUL GPC3 GPX2 GSAP GSTT1 HACD3 HDDC2 HNRNPH1 ID1 IFITM3 IFRD2 ITGA6 KEAP1 LAMB1
LPP MARCKS MAT2A MECOM MET NEBL NFKBIA NRIP1 NUP62 PAX6 PDAP1 PGC PHLDA1 PIR PLK1 PLN POU2AF1 PRMT1 PTMA PTPRO PTPRZ1 RAD23B RBM26 RBP4 S100A10
S100P SELENOP SENP6 SET SLC25A6 SLC35F2 SLC39A8 SLC7A11 SORBS3 SOX4 SOX9 SPATS2L SPRY2 SUV39H1 TF TGFBR2 THBS1 THBS4 TIMM9 TLCD3A TSKU UBE2E3 USP22 VIL1 YBX3
ZBTB38 ZFP36L1 ZMYND8 ZNF91
